Set: Degradation Brd9 Reverses Synovial GSE113227 3
Species: Homo sapiens
Database: Enrichr library RNAseq Automatic GEO Signatures Human
Study: GSE113227
Set type: genes differentially expressed between conditions of a GEO RNA-seq study

Up-regulated or higher (250):
SEPHS1, ANKRD40, ZNF692, C8orf33, NPLOC4, GDAP1, IBA57, RBM3, DSP, COQ7, FERMT2, NPTX1, MEPCE, SLX4, EFR3B, DCLK2, GCLM, PCDH1, GPATCH1, RSPO1, SLC35B1, XXYLT1, POLR3F, SRSF3, SKIL,
KCTD15, STIM2, PSPC1, SLC25A16, BAMBI, HOXC13, ACTG1, DDX42, LARP7, PCDH19, ACTB, SRSF6, PSMC3IP, SEMA3A, DACH1, TAF3, GREM1, ARFGAP2, ANGPT1, PTPN21, EIF1, PDCL3, ZHX2, FAM204A, UNC5B,
ORC1, EID1, HNRNPA0, SMOC1, RNF182, ARL13B, KBTBD11, KAT5, VWA5B2, EBF3, NTSR1, NFKBIA, ARHGAP28, TRDMT1, KLF2, GATA2, ADRM1, ATF4, NEXN, PLEKHG2, FAM222A, SARS2, ACADL, DMAP1, CCNE1,
PMF1, DLX2, H2AZ2, DGCR8, COX18, SUMO3, CHST15, SMAD7, MCM5, COBLL1, TGFBR1, TMED1, ID1, FIZ1, ID3, RIPK1, SHB, TOMM20, ROR1, CCNE2, FBXL5, EIF2AK3, HOXB5, MXD1, CNBP,
PARL, PTPRU, SIPA1L1, ASH2L, RSPO2, CPSF7, ZNF804A, IMPACT, PLXND1, ZNF823, NUDT15, PAG1, FAM20C, POP4, EWSR1, ZNF784, PIP4K2C, FZD8, NFATC1, LHFPL6, IRF1, EXO1, UBTF, ATF5, KLHL4,
FZD1, HEG1, KLHL21, TMEM18, BRF2, NR2E1, BMPR1B, FOXO1, TCF19, TACC1, TNFRSF1A, ZYX, SNX15, HNRNPDL, SEMA3C, SLX1B, DNAJB1, SRSF7, PRR22, STAG1, RABGGTA, TRIL, MT1X, FBLIM1, NSFL1C,
ZFPM2, FOSL2, ABCF3, SLC41A2, SPAG7, CIRBP, PIGW, CNN2, RSRC2, SRF, NAB2, EFHD1, USF1, OTULINL, KCNJ4, MYO1E, FAM156B, BMP5, JDP2, H3-3B, CCN1, RBM14, PPP1R15A, CHST2, RTEL1-TNFRSF6B,
SMAD9, MRPL10, ST3GAL1, RBM8A, EEIG1, LIMA1, ADI1, ID4, C1orf52, CCN2, SLC8A1, EPHB2, TMX4, HNRNPL, FRMD6, POFUT4, NETO2, SULF2, WDR1, NAGK, ERG, ARHGAP29, IFT22, RSU1, SESN2,
NKX6-2, FUS, RBMX, ODC1, EPC1, TPM4, LIMS2, ID2, CDKN1A, MAP3K5, FGFR2, CSRNP2, CHD5, SF1, MYADM, NDRG1, SPAG1, GTF2H3, LIG1, RNF145, MAPK7, FKRP, TRMO, SRSF5, RBM39,
DUS3L, FHL2, COX20, VCL, SLC30A1, LANCL2, KDM7A, EMILIN3, CYB5D2, BRPF3, CSRP1, CYP1B1, ZNF140, MAP1A, ZNF33A, ARRDC4, ZNF583, MTRNR2L12, SRSF2, MYL9, BRD2, GRIK3, BRIP1, BAG3, CHPF2

Down-regulated or lower (250):
SBF2, PMS1, DPY19L4, CCT4, SNX1, ACSL4, ACLY, NCAPD3, PIWIL1, PCCA, PRKACB, COL8A1, DIP2A, FBXO41, SLC39A10, SV2A, WDHD1, UNC5C, SEPTIN3, FGD1, IGF2BP2, RANGAP1, CCND2, TFRC, HSDL2,
ENO2, PPP2R1B, RAB29, IDH1, UBR5, HDAC9, AKT3, LPCAT4, ITPR2, DVL2, NUDCD1, DPAGT1, EPN2, MAT2B, ATRN, MAB21L2, SIPA1L3, ZFR, SRGAP2, OGA, SCD, EIF2AK4, TUBGCP4, PRRC2B, SRC,
PLCB3, METTL15, ENTREP3, EXOC2, ANKRD27, ADCY3, CTDSP2, FDFT1, FADS1, ARPIN, CREB3L2, TCOF1, VWA8, CMTM4, STXBP4, ZIC1, ZNF493, HECTD4, STK3, TOP2B, PEX6, NBAS, PCDH18, FJX1, KTN1,
MLLT6, ADCY6, ICAM5, TBC1D5, SCAPER, ZNF703, ANKIB1, SCD5, FER1L4, HERC4, HIP1, PTPRG, TM7SF3, ZMYM4, BLTP2, STRBP, ZNF595, WDFY3, NCAPD2, REPIN1, THOC1, RNF213, PRKCI, STARD4, HSP90AA1,
FZD2, NLGN2, DIXDC1, ME2, CD46, TBCK, PTCD3, MPDZ, SLC5A3, UBA6, CA14, ERC1, EMC2, DFFA, FAM135A, ACACA, C2CD2, MSI2, HSPH1, SLC6A6, CELSR2, GNPAT, APC2, LDLR, ANKS6,
ZRANB2, PARP4, TLN2, FBH1, TNS2, TEX15, SLC39A14, HELLS, ANKRD13B, HLTF, ELP4, RARB, USP48, SUDS3, MTFR1, TBC1D4, GLS, RPRD1A, RHOT1, AP2A2, PTPRF, CPS1, RPE, GCN1, STIP1,
DZIP1, CEP192, FMNL2, YEATS2, GART, FARP2, LANCL1, ZIC3, FASN, SBNO1, ACSS1, TMEM120B, PLS1, ADAM22, SCARA5, ADCY9, MYC, SHPRH, TRIM25, HMGCS1, INPP5F, ASCC3, DUXAP9, XPO5, COG5,
INTS8, MSMO1, ANO6, RMND5A, FLNB, PROX1, PRKCA, PDS5A, CYP51A1, PLPBP, SHC1, STON1, SMARCC2, TPP2, PPID, NPEPPS, BIVM, LMAN1, FBXL7, HSD17B11, DCAF7, NDRG3, ELP2, GOLM2, MBTD1,
RAB26, RARG, USP28, PALD1, ATM, GRIN2D, UBFD1, PANK3, NFATC4, SHOX2, ZIC4, PTGES3, IGF2BP3, CHEK2, XPO1, CCDC6, DHCR7, PIBF1, SLC38A2, EXOC6B, CMBL, CENPF, ACSL3, LRIG3, MXI1,
NCBP1, INSIG1, NXN, RFX5, JMY, GDF11, FADS2, IDI1, PHKA1, KDM1B, URB1, SREBF2, NBEAL2, PIGN, UBE4B, DLG1, WWC3, INTS13, THOC2, AHSA1, BRWD3, AGO2, SQLE, CENPK, LRRK1
